Organism: Homo sapiens
Source: Enrichr library LINCS L1000 Chem Pert
Set type: genes differentially expressed after treatment with a drug or compound
Resource: https://clue.io/

Up-regulated or higher (62):
- ABCC6 (ATP binding cassette subfamily C member 6)
- CENPN (centromere protein N)
- TMEM131L (transmembrane 131 like)
- DECR2 (2,4-dienoyl-CoA reductase 2)
- EFHD1 (EF-hand domain family member D1)
- KLHL9 (kelch like family member 9)
- PATJ (PATJ crumbs cell polarity complex component)
- GAPDH (glyceraldehyde-3-phosphate dehydrogenase)
- VAPB (VAMP associated protein B and C)
- SPICE1 (spindle and centriole associated protein 1)
- PTMA (prothymosin alpha)
- KLHL22 (kelch like family member 22)
- SIGLEC8 (sialic acid binding Ig like lectin 8)
- SMYD3 (SET and MYND domain containing 3)
- KIAA0485
- CYP2E1 (cytochrome P450 family 2 subfamily E member 1)
- ZWINT (ZW10 interacting kinetochore protein)
- ENTREP3 (endosomal transmembrane epsin interactor 3)
- ESR1 (estrogen receptor 1)
- KAT8 (lysine acetyltransferase 8)
- CYP1A2 (cytochrome P450 family 1 subfamily A member 2)
- ZXDC (ZXD family zinc finger C)
- ASAH1 (N-acylsphingosine amidohydrolase 1)
- REEP4 (receptor accessory protein 4)
- CAPG (capping actin protein, gelsolin like)
- PHKA1 (phosphorylase kinase regulatory subunit alpha 1)
- IMPG1 (interphotoreceptor matrix proteoglycan 1)
- AKAP13 (A-kinase anchoring protein 13)
- POU3F2 (POU class 3 homeobox 2)
- ADCY9 (adenylate cyclase 9)
- ABI2 (abl interactor 2)
- SLC25A13 (solute carrier family 25 member 13)
- PTGDR (prostaglandin D2 receptor)
- PRKCH (protein kinase C eta)
- PSG3 (pregnancy specific beta-1-glycoprotein 3)
- OSBPL7 (oxysterol binding protein like 7)
- CEP76 (centrosomal protein 76)
- KRT18 (keratin 18)
- NPHP4 (nephrocystin 4)
- GRIK1 (glutamate ionotropic receptor kainate type subunit 1)
- ITGA8 (integrin subunit alpha 8)
- ALDH7A1 (aldehyde dehydrogenase 7 family member A1)
- PRPF18 (pre-mRNA processing factor 18)
- PNMA2 (PNMA family member 2)
- TAPBPL (TAP binding protein like)
- ENDOU (endonuclease, poly(U) specific)
- ITSN2 (intersectin 2)
- HMOX1 (heme oxygenase 1)
- ITGA7 (integrin subunit alpha 7)
- KRT31 (keratin 31)
- SNX11 (sorting nexin 11)
- BRD3OS (BRD3 opposite strand)
- CYBB (cytochrome b-245 beta chain)
- CPD (carboxypeptidase D)
- ANK1 (ankyrin 1)
- CALM1 (calmodulin 1)
- ARHGAP28 (Rho GTPase activating protein 28)
- CAPZA2 (capping actin protein of muscle Z-line subunit alpha 2)
- GRM1 (glutamate metabotropic receptor 1)
- HLA-DQA1 (major histocompatibility complex, class II, DQ alpha 1)
- ALG8 (ALG8 alpha-1,3-glucosyltransferase)
- TEAD3 (TEA domain transcription factor 3)

Down-regulated or lower (46):
- ZNF79 (zinc finger protein 79)
- CLN8 (CLN8 transmembrane ER and ERGIC protein)
- ARHGAP25 (Rho GTPase activating protein 25)
- CPNE3 (copine 3)
- AKR1C1 (aldo-keto reductase family 1 member C1)
- BLNK (B cell linker)
- ABCF3 (ATP binding cassette subfamily F member 3)
- BABAM2 (BRISC and BRCA1 A complex member 2)
- NTRK2 (neurotrophic receptor tyrosine kinase 2)
- ATP2B1 (ATPase plasma membrane Ca2+ transporting 1)
- CMPK1 (cytidine/uridine monophosphate kinase 1)
- ZPBP (zona pellucida binding protein)
- CALCB (calcitonin related polypeptide beta)
- ZNF783 (zinc finger protein 783)
- CAPRIN2 (caprin family member 2)
- ATG3 (autophagy related 3)
- CASP1 (caspase 1)
- RAE1 (ribonucleic acid export 1)
- COL8A1 (collagen type VIII alpha 1 chain)
- ZSCAN16 (zinc finger and SCAN domain containing 16)
- OLFML2B (olfactomedin like 2B)
- TNFRSF4 (TNF receptor superfamily member 4)
- APOE (apolipoprotein E)
- PLXND1 (plexin D1)
- ARID1A (AT-rich interaction domain 1A)
- GNA15 (G protein subunit alpha 15)
- EPRS1 (glutamyl-prolyl-tRNA synthetase 1)
- GNG5 (G protein subunit gamma 5)
- ZNHIT2 (zinc finger HIT-type containing 2)
- ZNF787 (zinc finger protein 787)
- ZSCAN12 (zinc finger and SCAN domain containing 12)
- CEBPE (CCAAT enhancer binding protein epsilon)
- CSNK2A1 (casein kinase 2 alpha 1)
- ZYX (zyxin)
- ZNHIT6 (zinc finger HIT-type containing 6)
- CSPG4 (chondroitin sulfate proteoglycan 4)
- ZNHIT3 (zinc finger HIT-type containing 3)
- VIPAS39 (VPS33B interacting protein, apical-basolateral polarity regulator, spe-39 homolog)
- CPS1-IT1 (CPS1 intronic transcript 1)
- DLEC1 (DLEC1 cilia and flagella associated protein)
- CPS1 (carbamoyl-phosphate synthase 1)
- POLB (DNA polymerase beta)
- BRWD1 (bromodomain and WD repeat domain containing 1)
- ATF5 (activating transcription factor 5)
- DDX49 (DEAD-box helicase 49)
- PLEKHJ1 (pleckstrin homology domain containing J1)

Gene list: CPC002 HA1E 6H-BRD-K78633253-10.0
